Increased resistance to virus in BV-2, MNV (murine norovirus) CR6 5.0 MOI
Mus musculus, BioGRID ORCS

Overexpression of the hit gene results in increased resistance to virus

Cells: BV-2 (Microglial Cell Line)
Setup: Virus Exposure, 10 Days, MNV (murine norovirus) CR6 5.0 MOI
Phenotype: response to virus
Library: Caprano (CRISPRa, activation, dCas9-VP64)
Format: Pool, positive selection
Genes scored: 27
Analysis: Log2 Fold Change (L2FC)
Study: Sullender ME (2022), PMID 35972292

Hits (27):
- Trim7 (tripartite motif-containing 7): Log2FC 13.5
- Prdm1 (PR domain containing 1, with ZNF domain): Log2FC 8.81
- Tbx19 (T-box 19): Log2FC 3.57
- Obox6 (oocyte specific homeobox 6): Log2FC 0.769
- Sidt2 (SID1 transmembrane family, member 2): Log2FC -0.492
- Plscr1 (phospholipid scramblase 1): Log2FC -0.501
- Chmp1b2 (charged multivesicular body protein 1B2): Log2FC -0.64
- Cdkn1a (cyclin dependent kinase inhibitor 1A): Log2FC -0.665
- Eif2ak2 (eukaryotic translation initiation factor 2-alpha kinase 2): Log2FC -0.727
- Ripk1 (receptor (TNFRSF)-interacting serine-threonine kinase 1): Log2FC -0.764
- Tsnax (translin-associated factor X): Log2FC -0.83
- Ifitm2 (interferon induced transmembrane protein 2): Log2FC -0.902
- Igsf9 (immunoglobulin superfamily, member 9): Log2FC -1
- Arhgap39 (Rho GTPase activating protein 39): Log2FC -1.03
- Pmaip1 (phorbol-12-myristate-13-acetate-induced protein 1): Log2FC -1.06
- Or5ae1 (olfactory receptor family 5 subfamily AE member 1): Log2FC -1.07
- Cd44 (CD44 antigen): Log2FC -1.1
- Slc22a1 (solute carrier family 22 (organic cation transporter), member 1): Log2FC -1.17
- Bbc3 (BCL2 binding component 3): Log2FC -1.21
- Ifnb1 (interferon beta 1, fibroblast): Log2FC -1.3
- Siglece (sialic acid binding Ig-like lectin E): Log2FC -1.37
- Ifitm3 (interferon induced transmembrane protein 3): Log2FC -1.38
- Pirb (paired Ig-like receptor B): Log2FC -1.41
- Fosb (Fos B proto-oncogene, AP-1 transcription factor subunit): Log2FC -1.49
- Slc25a5 (solute carrier family 25 (mitochondrial carrier, adenine nucleotide translocator), member 5): Log2FC -1.52
- Ccne1 (cyclin E1): Log2FC -1.79
- Mta2 (metastasis-associated gene family, member 2): Log2FC -1.8
